Organism: Mus musculus
Source: BioGRID ORCS
Library: Mouse Tumor Suppressor Gene (TSG) targeted library (Elledge, 2021) (CRISPRn, knockout, Cas9)
Format: Pool, phenotype screen
Genes scored: 472
Analysis: MaGeCK
Hit criterion: Score.3 (FDR) < 0.1
Study: Martin TD (2021), PMID 34529489

Hits (3):
- Nf2 (neurofibromin 2): MaGeCK Score 7.46e-08
- Kirrel1 (kirre like nephrin family adhesion molecule 1): MaGeCK Score 1.22e-05
- Map4k3 (mitogen-activated protein kinase kinase kinase kinase 3): MaGeCK Score 5.18e-05

Screen: Regulators of SIINFEKL presentation in C57BL/6 mouse pancreas cells expressing full-length ovalbumin
Hit genes are enriched in a population showing reduced  SIINFEKL presentation upon KO
Cells: C57BL/6 mouse pancreas cells expressing full-length ovalbumin (Pancreatic Cell Line)
Setup: Timecourse, 16 Hours
Phenotype: protein/peptide accumulation
